Organism: Rattus norvegicus
Source: Enrichr library TG GATES 2020
Set type: genes differentially expressed in rat or human cells and tissues after a compound
Resource: https://toxico.nibiohn.go.jp/english/

Genes (2238):
Bmp4, Bet1, Ppia, Enpp1, Aqp1, Rai14, Ssr1, Prkcb, Cxxc1, Sult1c3, Bet1l, Smim1, Rint1, Rbp1, Ppp2r5e, Ch25h, Nr0b2, LOC102546572, Tcf21, Lhpp, Adipor2, Zfp395, Foxn3, Gfpt2, Trim3,
Hmgcr, Coa7, Ppp1r21, Cd2bp2, RT1-CE5, Col1a2, Pdk1, Isoc1, Nfib, Oma1, Kif22, FAM149B, Gstt1, Nisch, Zfp518a, Bcl2l1, Ncaph, Bysl, Emd, Syne2, Zbtb20, Arhgef19, Id3, Vcpip1, Ankrd46,
Aldh18a1, Micu2, Maob, Cltb, Actn1, Nrg1, Slc46a3, Cars1, Nr3c1, Xrcc1, Mex3d, Ppard, Hmcn1, Odc1, Emc9, Vsig10, Rbm17, Plcxd2, Znrf1, Nsun2, Pgrmc2, Frk, Cln5, KIS2, Khnyn,
Socs3, Pnck, Ufd1, Kif16b, Flcn, Ehbp1, Trib3, Nrip1, Slc25a13, Dhfr, Proser2, Onecut2, Cpne8, Mrpl39, Pctp, Smpd2, Chic1, Jpt2, Srgap2, Ptgs1, Dhcr7, Paxip1, Actmap, Ghitm, Vstm4,
Pde4dip, LOC100912041, Topbp1, Esco2, Nab1, Rcsd1, Tasp1, Tjp2, Asap1, B4galt5, Pmp22, Etl4, Hdac6, Alg10, Dock6, Pdp2, Aaas, Csrp1, Fads2, Bambi, Tsc22d1, Mogs, Sema3c, Slc44a1, Hsd17b10,
Rnf217, Arhgap35, Ano7, Aamdc, Amigo3, Il1rn, Elovl5, Fem1c, Pabpc1l2a, IGF1SL2, Mrpl15, Hes6, ZNF436, Spata2L, Adgre1, Cgn, Ikbkb, Pfdn4, Psma7, Tkt, Hyal3, Gas6, Tm2d3, Crem, Gbe1,
Hspb8, Nans, Aldh3a2, Casp3, Nufip2, Smc6, Akap8, Cdk2ap2, Rreb1, Slc6a4, Rfc2, Lgals3, Nlk, Atxn7l1, Fasn, Fam180a, H6pd, Acot12, Eif1a, Map7d1, Afg1l, Melk, Cdk12, Gcnt2, Pcsk6,
Cep41, Inmt, Osbpl3, Zftraf1, Akr1c1, Grhpr, Krt18, Get4, Rfc3, Rfc1, Hexim1, Scamp1, Tom1l2, Gnai3, Inhbb, Ackr4, Gjb1, Polr1f, Aldoa, Ca7, Smlr1, Rbl2, Plgrkt, Gtpbp4, Ptgr1,
Ldaf1, Cyp2j3, Gadd45b, Heatr1, Lrrc59, Tm4sf4, Slc1a4, Pgpep1, Casq2, Tmem62, Cldnd1, Nudt16, Mrpl14, Ptger3, Colec11, Eipr1, Mcee, Fam151b, Ntng1, Rab5if, LOC100912602, Coro7, Washc4, Smtn, Lrrc8d,
Lgr4, Ddx39a, Fabp12, Extl1, Cxcl12, Lrp2, Timp3, Disp1, Serp1, Nt5e, Rnpepl1, Ccdc80, Gpr146, Cdkn2c, Cyp2t1, Gstp3, Magix, Etv6, Amacr, LOC102550824, Kynu, Stx2, Abca8a, Fndc3b, Abcb9,
Cdca5l1, Il6st, Ccnd2, Gpr155, Shpk, Pcolce, Arcn1, Bub1, Usp2, LOC102550606, Mccc1, Sys1, Znrf2, Ppm1f, Chek1, Adh4, Cep152, Nudt2, Arhgap24, Tcf7, Adhfe1, Arrdc3, Insig2, Gpr68, Pggt1b,
Plekha1, Nupr2, Mmaa, Eprs1, Mecom, Cpped1, Wdr45b, Gne, Scarb2, GM20498, Rprm, Vcan, Mfsd2a, Tdo2, Ptpdc1, Mlxipl, C12h12orf76, Eif2s2, Ddhd1, Eif3g, Thrsp, Slc22a4, Csrp2, Panx1, Arrdc4,
Sft2d2, Cxcl1, Ptpn1, Negr1, Sh3bp4, Mdp1, Mapt, Sars1, Cul2, Spc25, Tbc1d15, Atf4, Meis1, Zmynd8, Msrb2, Arfgap1, Herc6, Net1, Ppm1h, Ifit3, Sertad1, Tlr8, Ddx18, Csad, Adrm1,
Pdp1, Bnip3, Spats2l, Bmf, Nfatc1, Ddx21, Pls1, Opn3, Chic2, Veph1, Trim27, Cyp7a1, Rnf151, Utp25, Cemip, Stk24, Igfbp1, Slc35b1, Eif3c, Adss1, Mybl1, Qpctl, LOC100912449, Acsl5, Ppdpf,
Rab40b, Ext1, Nabp1, Atxn2, Gns, Klf12, Uba7, Cpsf6, Ablim1, Isg20, Pdcd4, Crppa, Tyw1, Rtp3, Slc12a7, Cog4, Ticam1, Itgb1bp1, Ugcg, Slc35b3, Usp8, Sigirr, Atf6, Il1r1, Slc13a5,
Ca5a, Rnf103, Abhd14b, Dhx58, Qdpr, S100a4, LOC102553883, Havcr1, Zpr1, Zfp568, St3gal1, Plec, Cars2, LOC134484068, Gadl1, Wfdc21, Smc2, Cttn, Cyb5r3, Aga, Mki67, St3gal6, Rab17, Tgfbi, C5h1orf210,
Npas2, Hcfc2, Atrnl1, Khdrbs3, Nmral1, Fgf21, Exosc8, Eif2s1, Rnf213, Tat, Gpam, Pon3, Rassf1, Steap3, Cyp4f1, Ppp1r27, Snrpa, Tceal8, Wwtr1, Il11ra1, Gstm7, Tex2, Cdc42ep1, Apol9a, Reps2,
Clec4a3, Hebp1, Inhba, Heatr3, Lima1, Slc25a21, Olr59, Isoc2a, Zwilch, Ncald, Fbln5, Cux2, Atp2a2, Afmid, Cenpk, Stab1, Rfc4, Smad5, Cyp39a1, Upf2, Arl2bp, Dstl1, Nr1h3, Eif6, Slc60a2a,
Stard13, Arhgap26, Abcc8, Rmdn2, Rad51c, Serpina3n, E2f5, Pvr, Adpgk, Acsl1, Tsc1, Afp, Cndp1, Timp2, Bdh1, Zbtb38, Kif20a, G6pc2, Smn1, Ift54, Trim2, Slc22a30, Tmed4, Sack1d, Mgll,
Cdo1, Ttc7a, Jagn1, Lcn2, Trappc10, Igtp, Rab14, Bbox1, Nqo2, Bche, Dnajc21, Gusb, Evi2b, Chd1l, Txlna, Ifgga2l1, Xylb, Stat3, Clcn5, Icam2, Wasl, Cyp2c13, Sh3tc1, Prrc1, Aass,
2610008E11Rikl, Serpinh1, Uso1, Lypla1, LOC102554630, Gnl2, Mthfr, LOC100910973, Oaz2, Slc43a2, Mpi, Nelfcd, Evl, Smoc1, Gnl3, Hmgcs1, Relb, Rbfa, Nherf2, Gtf2f1, Rrp12, Igsf10, Blvra, Mrps2, Clec4a1,
Ppif, Slco1a6, Cyp2u1, Aldh1l1, Cmtm6, Hip1, Crnkl1, Nnmt, Fahd1, Mro, Il7, Tmem268, Pcsk9, Snx21, Ethe1, Pxdn, Prmt5, Spryd3, Scd, Rab3a, Rrp8, Nipal2, St13, Erh, Pkn1,
Nfia, Cdkn1a, Nol12, Pttg1, Aktip, Dmac2l, Aopep, Tgm1, Edil3, Klf13, Crot, Ddx55, Orc5, Rcan1, Tmem184c, Rnd1, Acot13, Vps26a, Cyp2b3, Nck2, Arhgap11a, Dab1, Timm8a1, Mbd2, Plxnc1,
Myd88, Hgs, Cd82, Agmat, Epb41l5, Nudt14, Tubb6, Rnasel, Tagln, Mest, LOC102554026, Nrros, Mtmr7, Kif20b, Aqp8, Sh3bp5l, Usp21, Trim25, Stimate, Uba5, Nprl2, Tmpo, Cklf, Cby1, Nfam1,
Aqp11, Acacb, Khk, Tcea3, Trabd, Ldah, Cldn25, Rem2, Tnrc6b, Rnf125, Bclaf1, Mrpl47, Ncor1, Stat6, Atp11a, Tmem50b, Lrig1, Slc3a2, Cyp2a2, Slc41a3, Nr1h4, Papss1, Psmc5, Aspm, Hspa14,
Tkfc, Pcsk5, Gpx7, Rsrc2, Mmp2, Nuf2, Lhfpl1, Aen, Cyp3a9, Eef2k, Tcn2, Snx10, Mettl23, Faap20, Col5a2, Ddb2, Zfyve21, Dglucy, Gls2, Fam184a, Sod3, Dsc2, Akip1, Flot2, Crip2,
Cks2, Nkx2-3, Calu, Chi3l1, Gtf2i, Lactb2, Nfat5, Txndc5, Tra2a, Nras, Esr1, Tom1l3, Ca3, Dlg3, Selenoh, Card19, Cc2d2a, Hint3, Cdc34, Ifit2, Pold1, Ak6, Tmt1b, Gosr1, Rab24,
C2h4orf46, Bmp5, Atp11c, Tpcn1, Appl1, Awat1, Sarnp, Pdk2, LOC102550246, Ermard, Pals1, Orm1, TPRGL, Nim1k, Slc4a4, Plekhb1, Fzd4, Cygb, Srf, Mx1, G0s2, Crybg2, Bahd1, Osbpl11, Parp14,
Lims2, Acyp2, Avpi1, Slc38a2, Slc9a9, Sik3, Trim14, Kyat1, Ccnb2, Tpd52, Hars1, Sbno2, Ifrd1, Mrps33, Uck2, Enc1, Vopp1, Zfp385b, Nudcd1, Ift27, Crym, Rab32, Preb, Yeats4, Psmd13,
Foxk2, Tifa, Abhd6, Tars2, Pkig, Rbms3, Bmyc, Cspp1, Pdcd11, Ptprd, Maged2, Lrrfip1, Pla1a, Smpd3, Chka, Mfsd11, Fads1, Ube2g2, Yars1, Mpdz, Yipf1, Mrps18b, Impdh2, Pamr1, Pnkd,
Nab2, Nsdhl, Ccng1, Klhl22, Plrg1, Gucy1b1, Klhl7, Gfus, Clec4f, Urad, Tmem204, Cmpk2, Gclm, Armcx3, Steap4, Gckr, Dnajb9, Ppp1r14a, Gimap5, Lcmt2, Bspry, Senp7, Ccdc137, Pld1, Agtrap,
Unc119, Tbc1d8, Tppp, Cd37, Srpra, Cln3, Mmrn2, Krt10, Rpf2, Hccs, Slc22a23, Fmo5, Tbrg4, Slc9d1, Adamts9, Slc25a48, Apoa5, Usp19, NAIP3, Srxn1, Pfas, Pi4k2a, Fyco1, Tubb4a, Sparcl1,
Agl, Trappc13, Ttc8, Acly, Zfp704, Stat1, Jmjd6, Rbm18, Coq10b, Acp5, Lipa, Ccdc43, Igfals, Rnf128, Dph3, Mpc1, Mvd, Nxt2, Palmd, Eola1, Otud1, Tmem38b, Dnajc12, Ccng2, Sox7,
Arl15, Col1a1, Thrb, Il1rap, Ndrg2, Dut, Klrg1, Bhmt2, Wdr45, Rdm1, Hs3st6, Cdh2, Serpina11, Slc68a1, Myo18a, Bcl3, Eml4, Fbxl12, Cimap1b, Qprt, IRGM1, Fkbp11, Smyd4, Twf1, Mak16,
Hpgd, Ube2e1, LOC501038, Casp8, Rusf1, Sorl1, Nek6, Atg10, Prkag2, Plpp2, Lysmd2, Aldh5a1, Slco1a4, Zfp189, Reck, Fam222a, Lyz2, Prr5, Mvp, Fcna, Nherf1, Blzf1, Anks4b, Slc23a2, Reg3b,
Mcpt1, Gga2, C15h14orf119, Meox2, Irs3, Eva1c, Impact, Gucy1b2, Lsm8, Arhgap6, Abcc9, Enpp5, Hpf1, Aurkb, Polr1b, Utp6, Plekhg3, Ptpn2, Pak1, E2f2, Mst1, Abcc2, Flot1, Fxyd2, Foxa2, Samd4b,
Cebpb, LOC100361067, Slco1a1, Lcp2, Ipo11, Trhde, Mt2, Abhd5, Acbd6, Lrrc28, Polr2d, Hpgds, Tspo, Aldh1b1, Ube2h, Ednra, Heca, Haus4, Xpnpep2, Ap1s2, Slc5a3, Mgat2, Rab38, Fgd5, Pitpnb,
Nhsl3, Pak1ip1, A1cf, Cxcl13, Ano9, AY036118, Add1, Dtx3l, Ube2j2, Chac1, Tmem37, Frmpd4, Zfp426, Slc8a1, Fxyd1, Otud6b, Rab7a, Gar1, Dab2, Fam149a, C2cd2, Aspg, Cdkn2aip, Atp2b2, Clec2d2l2,
Copg2, Galt, Fpgt, Dnajc9, Serpinb9, LOC100909491, Trim65, Med7, Zdhhc23, Lrrc40, St3gal4, Maf1, Akr1c3, Sdsl, Pfkfb1, Hyou1, Cyp17a1, Csgalnact1, Hpse, Mycbp2, Atg9a, Cinp, Armcx1, Poteml2, Dmpk,
Trim59, Phlda2, Fpgs, Cenpl, Hagh, Cdk7, Adgrl2, Dcaf8, Nmnat3, Iftap, Arnt, Lipc, Jun, Chac2, Sowahc, Psmg3, Gins4, Tnk2, Arf4, Wars1, Fcgr1a, Sgms1, Prdm4, Mocs1, Pard6b,
Lepr, Spsb1, Ugt2b1, Gpatch4, Cmya5, Runx1, Il1r2, Pa2g4, Cuedc2, Gsta4, Gatm, Noc2l, Ocrl, Rnd3, Fbxo46, Snap29, Aig1, Dnajb5, Ca14, Spryd7, Slc25a29, Rnaseh2a, Rnf144a, Ppm1g, Pole,
Klhl13, Dcaf17, Ppp1r26, Lgals2, Calcrl, Sh3glb2, Irak1, Thnsl1, Acbd4, Slc39a14, Vps41, Fmo1, Lpin1, Hnrnpm, Pgap2, Col6a3, Sptan1, Repin1, Tmed3, Enpp2, Spc24, Slco2b1, Smarca2, Cgref1, Ppan,
Sectm1b, Trmt10a, Prkaca, Uspl1, Actn4, Rrp1, Ppp2r5c, Nmd3, Tnfrsf12a, Stk16, Brix1, Ociad2, Rcbtb2, Loxl2, Aldh9a1, Gck, Rsrp1, Slco2a1, Tmx3, Wsb1, Sec61a1, Trappc9, Sesn1, Rhpn2, Usp36,
Ly86, Rnaseh2c, Alkbh2, Arid1a, Dok1, Mars1, Uqcc6, Etv3, Sugt1, Psmb8, Ypel5, Erg28, Slc35e1, Prkcz, Tbl1x, Bfar, Adgre5, Il13ra2, Krt19, Plcl1, Slc25a51l1, Arhgef37, Dmtn, Ivd, Trak1,
Aacs, Rnf126, Trmt61a, Ube2b, Cxcl2, Rab30, Nacc2, Trmt6, Cavin3, Cyp4f6, Chpf, Hspa1a, Thbd, RT1-Db1, Add3, Btbd2, Pigp, Ctps1, Actr1b, Rrs1, Josd2, Pex19, Ruvbl2, R3hdm2, Col14a1,
Lrp3, Serpina6, Ddx6, Vmp1, Sult2b1, Chuk, Nrep, C2cd2l, Cidec, Nlrx1, Cant1, Igll2, Adss2, Hsd11b2, Rbm39, Slc17a2, Id4, Nav2, Cyp4a1, Sema6a, Pbxip1, Wwc3, Slc2a5, Dhtkd1, Rgl1,
Pik3c2g, Elapor1, S100a9, Prkar2a, Dab2ip, Dscc1, Zfp324, Agmo, Dpp4, Nhlrc3, Gask1b, Brd4, Pla2g4a, Ufm1, Cdv3, Znrd2, Gatb, Kif11, Tk1, Slc30a5, Lonp2, Gucy1a1, Ttk, Fmo4, Ei24,
Pawr, Dcxr, RT1-Ba, Herpud1, Fhl1, Samd9l2, Mdm2, Pik3ap1, Pklr, AKR7A5, Zfyve26, Trim36, Lhfpl2, Ppp1r15a, St6galnac3, Cdc42se1, Ifnar1, Lcmt1, Fabp5, Arhgef28, Cyp4f4, Retreg1, Hao2, Abhd1, Dars2,
MCHM2, Sptbn2, Cep70, Ech1, Arl4a, Lrrc8c, Ctsl, Yrdc, Tmsb4x, Prkx, Plk2, Tsc2, Dclre1a, Apon, Rbpms, Tmtc1, Nolc1, Slc10a2, Zswim6, Angptl6, Angptl3, Ddx19b, Alg2, Lurap1l, Hgd,
Pprc1, Atosa, Ptdss2, Idh1, Tut4, Pla2g12a, Vamp5, Ttc28, Ttpa, U2af1, Daam1, Eif3d, Ipp, Sat2, Tcf7l2, Paox, Gpx2, Ggta1, Gys2, Entpd5, Ppp1r3b, Cyb561, Klhdc7a, Gucy2c, Plpp3,
Sulf2, Men1, Alyref, Shf, Ubr2, Fam13a, Tnfaip3, Trim5, Ephx1, Ric8a, Nat9, Sult1c2a, Them4, Cd5l, Large1, LOC102546432, Gpt2, Mapk14, Dao, Meis2, Nadsyn1, Prxl2c, Asns, Ccdc86, Lysmd4,
LOC684841, Utp11, Slc49a4, Slc46a1, Ubxn2a, Zbtb10, LOC102555928, Sall1, Gmppb, Id1, Dhrs3, Irf9, Ttyh3, Kank1, Dnase1l3, Hsd17b2, Mef2d, Atg13, Ago2, Agtr1a, Cyp4f17, Prkaa1, Cux1, Ppp2r5a, Rell1,
Ciao2b, Arsb, Plxnd1, Fam89a, Ripk2, Mrpl50, Cideb, Slc20a1, Med27, Ldhd, Evi5, Ufl1, Phgdh, LOC100911030, Ftcd, Arhgdib, Zdhhc7, Tspyl2, Depdc7, Siae, LOC100909928, Per2, Mgst3, Ccr1, Atad2,
Snapc5, Adgrv1, Ifi27l2a, LOC100909739, Adamts12, Tmem87b, Osgepl1, Rhbdf1, Tef, Lmf1, Sod2, Pm20d2, Wdr46, Rdx, Ska1, Tpmt, Iars1, Rabep1, Alg12, Akr1b1, Srd5a3, Wdr12, Ints1, Tspan6, Tcf19,
Ccdc134, Sema4a, Zfp292, Tmem144, Corin, Tbc1d31, Tpm2, Greb1l, Utp3, Eif2b4, Sub1, Arl8a, Myh10, Cnksr3, Abcd4, BCL2A1A, Ptprk, Lrsam1, Cisd2, Scyl3, Foxa3, Twnk, Slc16a7, Lpin2, Qtrt1,
Caprin2, Apbb1ip, Cdr2, Avl9, Ankh, Krt87, Pmm1, Cdc42ep3, Cd47, Zfp467, Slc13a3, Emcn, Pgam5, Phldb2, Gale, Aebp2, Rapgef4, Fam98a, Mblac1, Pck2, Cdip1, Arhgap1, Golm1, Tent5a, Sec24d,
Hacl1, Slc16a13, Smpd4, Mettl15, Tfe3, Edrf1, TRIM34B, Dcakd, Txnl1, Tnfaip2, Bcar1, Anapc2, Slc29a1, Ptpn3, Dpys, Nfkbiz, Xiap, Pola2, Timeless, Gmps, Eif2b3, Cherp, Filip1l, Idi1, Cdk14,
Ifi44, Pno1, Dpagt1, Aadat, Tjp1, Ptprm, Echdc3, Tmx1, Rb1, Ndst1, Dusp5, Gorasp1, Lrat, Slfn5, Fn3krp, Rhbdd1, Rhof, Arhgdia, Sptlc2, Stk40, Zfp664, Cxcl11, Pygl, Dcaf11, Fam216a,
Txnip, Maff, Epb41l1, Amy1, Tada2b, Magohb, Atp23, Ghrl, Acbd5, Ifit1, Adnp, Manf, Msmo1, Rin2, Igip, Marcks, Sh3bgrl3, B3gnt2, Cryz, Dimt1, LOC102552343, Ect2, Ube2c, Nip7, Mmd2,
Gstt2, Abcb1a, Rhobtb1, Tomm20, Riox1, Dlgap1, Kdr, Akap5, Cyp26b1, Kank2, Tek, Utp18, Hnrnpa2b1, Timcc, Kitlg, Wrn, Ssr3, Praf2, Smim24, Usp28, Creld2, Cks1b, Csgalnact2, Ugp2, Ppil4,
Paqr9, Olfml2b, Dock11, DENN2B, Slc19a2, Qrich1, Setd4, Bbs9, Dapk1, Gosr2, Tsr1, Smc4, Ppox, Rfx7, Coq10a, Gulo, Cacna1f, Rxrg, Gja5, Commd7, Wfdc1, Prkra, Gas2, Rhobtb3, Dlgap5,
Deptor, L2hgdh, PRSS43, Tmem53, Phtf1, Lman2l, Phyhd1, Nfe2, Hmmr, Fam117a, Itpr2, Wdr75, Fbn1, Rnf141, Sik2, Siah2, Alad, Slc22a8, Dbt, Gmnn, Rgs2, Nipsnap1, Abhd8, Med13, Prxl2b,
Eogt, Rab6a, Wwp2, Cfap20, B3gat3, Nfix, Slc17a3, Slc13a4, Cebpz, Ly96, Rnls, Ccnd1, Rbms2, Lrrc20, Klf6, Lpar6, Shank2, Pmepa1, Klc4, Reln, Zfp639, Acox2, Ikzf5, Zfp68, Slfn3,
Fggy, Svil, Sfxn5, Rpp21, Btg2, Rbms1, Serpina7, Tbpl1, Stx5, Psmb9, Polr1e, Fabp2, Cpsf7, Arsa, Rab5a, Ift70b, Anpep, Acy3, Limk2, Edem2, C1h11orf24, Jak3, Kmt2e, Fmo2, Acox3,
Nif3l1, Sv2b, Pabpn1, Carhsp1, Snapc3, Avpr1a, Gzma, Rgs16, Gars1, Map2k6, Atrx, Trmt1l, Dapk2, Nox4, Osbp, Sirpa, Hltf, Tfb2m, Accs, Cd99l2, Wwc2, Galnt2, Xrcc6, Slc17a1, B4galt1,
S1pr1, Cdc20, Ica1, Ppfibp2, Sec11a, Adprm, Spon2, C5h1orf122, Lpgat1, Ttc32, Kcnk5, Atf7ip, Pbk, Procr, Cyp1a2, P2ry14, Mims2, Tspan3, Gimap4, Fndc4, Gbp2, Lss, Slco1b2, Idh2, Aif1,
Ddx60, Capn5, Fga, Mlh3, Abi3bp, Gcgr, Rhbdf2, Mtf2, Fn3k, Tmem140, Unc5cl, Tmem185a, Tmem218, Zyx, Nmrk1, Pus3, Mamdc2, Smap1, Coa5, Cyld, Pcdh18, Alkbh7, Tspan8, Nap1l1, Golt1b,
Snx15, Eif1ad, Cipc, Cdk19, Ttc23, Eif2ak3, Suox, Fyttd1, Pdzrn3, Sdc4, Neurl3, Fsd1l, Pkp2, TMEM167, Rbm42, Mad1l1, Irak3, Ptpn21, Ppwd1, Nectin3, Plaa, Clec7a, Tdg, Rerg, Slain2,
Abcg5, Pde3b, Adgra3, Serinc5, Arhgap42, Tspan33, Lrba, Cth, Tpgs2, Ccdc120, Rassf4, Pea15, Papss2, Apmap, Cog3, Nampt, Bkgd, Sbds, Mafg, Kdelr2, Pim3, Cenpm, Psip1, Ltn1, Htatip2,
Selenos, Eif4ebp1, Slc39a8, Slc10a1, Srp19, Antxr2, Prelp, Ptprc, Cptp, Sf3b5, Coq8a, Kif23, Nol3, Eef1b2, Wdr74, Minpp1, Sez6, Btg3, Eva1a, Pcmtd1, Fgf23, Ube2j1, Fam171a1, Cnot6l, Gna12,
Tmed9, Ssx2ip, Glyat, Timm29, Pxylp1, Plaur, Ctdsp2, Gpd1l, Insig1, Nrp1, Slc15a3, Popdc2, Ube2n, Srbd1, Nploc4, Cyp1a1, Rad17, Pcmtd2, Ypel2, Lama2, Mmgt1, Irf7, Fxyd6, Nudt16l1, Prmt9,
Vasn, Cyp4v3, Pcgf6, Lox, Rnf170, Dnajc2, Ctdp1, Tfec, Prkdc, Slc35a3, Aimp2, ZNF25, Myl9, Rnf167, Bptf, IGHM, Eif3m, Vps37b, Ppl, Mturn, Olfml3, Tceal1, Kmo, Ly6e, Qsox1,
Cd1d1, Hes1, Ccl26, Man2c1, Fam3c, Slc25a10, Usp1, Inpp4a, Chn2, Vps37a, Aldh4a1, Rsad2, Gtf2b, Gclc, Ddc, Vipr1, Vrk1, Aspa, Ube2q2, Alpl, Cyp8b1, Hat1, Bloc1s2, Rnf138, Scaper,
Eef1akmt2, Sec22b, Mcl1, Ppih, Ctr9, Thnsl2, Mme, Lyst, Gab1, Tgif1, Ntpcr, Plscr1, Atxn1l, Aurka, Mafk, Icoslg, Mxi1, Nid2, Itgb5, Galm, Ceacam1, Trmu, Tmem184b, Tmem39a, Pmf1,
Slc16a6, Tex264, Sfr1, Bank1, Gcn1, Igf2bp3, Txndc16, Slc27a1, Prune2, Jrk, Ipo4, Tp53i11, Bhlha15, Ccdc107, Adora1, Islr, Stap2, Nol9, Akr1e2, Abcg8, Glrx, Fam204a, Ankrd37, Top2a, EIF3J1,
Mid1ip1, Ccnb1, Adamts7, Fam120b, Mex3c, Per1, Psat1, Pank1, Fkbp5, Scamp4, Axl, Cd68, Fbxo30, Ripply1, Cnnm3, Irf6, CGCT, Sec23b, Edem1, Casp7, Myo1d, Zeb2, Pgs1, Nat8f4, Ube2t,
Plvap, Tsc22d2, Rab4b, Fam135a, Dnaaf9, Gdap2, Rrp9, Mreg, Cldn14, Bop1, Pced1b, Rpa1, Pdgfa, Gnat1, Selenbp1, Dennd2a, Sppl2a, Mpst, Loxl1, Ugt2b34, Zfhx3, Lzts3, Bloc1s5, Pdgfra, Lysmd3,
Ets2, Otc, Ier5, Eif4e3, Arhgap18, Rasa1, Dock10, Tnfrsf1a, Stab2, Psma5, Galnt11, Fstl1, Rasgrp3, Sox4, Shcbp1, Scrn2, Spsb4, Itgal, Slc30a7, Mtus1, Aspdh, Cse1l, Chd3, Stn1, Mapre1,
Hyls1, Ltbp4, Sepsecs, Krr1, Hao1, Mipep, Mmp14, Ell2, LOC102547700, Mta2, Echdc1, Zfand2a, Zbtb5, Casp12, Itga6, Foxp1, Amotl2, Paqr7, Slc6a9, Cxhxorf38, Xylt2, Ppm1b, Lrp5, Anp32a, Hdhd2,
Mgam, E2f4, Dnajb4, Vxn, Pnpla3, Slc38a9, Ctla2a, Riok2, Mybbp1a, Hfe, Kti12, Clec10a, Vstm2l, Fbxl4, Golph3l, Lclat1, Zfpl1, Ccdc85c, Scly, Ccn2, Slc25a23, Cyp3a2, Sass6, Ctsc, Kiaa0040,
Smg5, Zc3h7a, Zfp36l1, Timm17a, L3hypdh, Ltv1, Abcd1, Tfdp2, Nars1, Nrbp2, Prmt3, Adra1b, Cmtm3, Arfip1, Knstrn, Sord, Mga, Rgp1, Sptbn4, Nfe2l2, F2r, Map4k4, Bphl, Timp1, Sgpl1,
Cmbl, Prss23, Tnfaip1, Dhodh, Ppcs, Enpp3, Tuba4a, Ocln, Tnfsf13, Polr3d, Acss2, Ergic1, RT1-S3, Tbl1xr1, Tmem135, Lmo4, Oplah, Dipk2a, Igfbp3, Prc1, Prkacb, Fabp3, Swsap1, Slc7a1, Psmd12,
Plcb1, Eif3b, Pelo, Cd7, Fdxr, Fdx2, Abat, Ccl6, Slc39a7, Hyi, Tm9sf3, Nop56, Adamtsl4, Sar1a, Msra, Cdc50b, Rarres1, Dpysl2, Ccnt2, S100a8, Ctc1, Ubxn4, Nopchap1, Rhob, Sirt5,
Slc25a17, Atf3, Cdca8, Wipf1, Racgap1, Prcp, Dyrk2, Tp53inp1, Cyp2d4, Arl6ip1, Dram2, Zfp598, Tshz1, Srp54a, Mtap, Pnpo, Cep250, Zfp260, Alg1, Socs5, Hsdl2, Trim26, Agrn, Egr1, Xpo7,
Erp29, Abcc6, Myorg, Asap2, Sema4g, Lbp, Ehhadh, Ccl5, Ndufaf4, Eif3i, Gnpnat1, Plpp5, Nectin2, Polg2, Ncdn, Daglb, Cald1, Ccnyl1, Mylk, Cmip, Msh2, Cdkn1c, Lto1, Arhgap12, Cdca2, Tnfsf12,
Ppp2r2d, Nop58, Abhd3, Nus1, Ptrh2, Shq1, Card10, Gss, Aadac, Slc25a32, Mcm6, Sh2d4a, Tmed5, Hykk, Zfp874b, Lama3, Cela1, Pycard, Psmd14, Saxo6, Cdyl, Nfkbib, Arl6, Ddx49, Cxadr,
Creb3, Rrm1, Cpap, Bub1b, Midn, Il1a, Cyfip2, Acer2, Tmem51, Aqp9, Hmox1, Atrn, Hyal2, Stac3, Ccl21, Rnpc3, Arfgap3, LOC102557498, Tspyl4, Anxa7, Cebpd, Rdh5, Mat2a, Apol7a, Rras2,
Mavs, Vcl, Ppp4r2, Zfhx4, Phkb, Kcmf1, Gldc, Psph, LOC102555400, Serpinb6a, Gtf2h1, Manba, Grpel2, Glcci1, Nfkb2, LOC290071, Rdh10, Rbm5, Ttpal, Fyb1, Ftsj3, Itpk1, Adck5, Ankrd28, Pex5,
Xpot, Slc26a1, Ezh2, Mad2l1, Ablim3, Cdca3, Fgf1, Tmem248, Slc4a1, Afg2b, Sh3kbp1, Zfyve27, Slc41a1, Etnk2, Alkbh1, Nupr1, Wdr43, Dynlt3, Pdgfrb, Lats1, Med23, Slc35d2, Sqle, Junb, Gmfb,
Hspa13, Rtf1, Iyd, Ptprf, Eef1e1, Tfg, Tmem63a, Arl1, Snrpd3, Tnfrsf1b, Trim47

Set: 24hr naphthyl isothiocyanate
